# LJP005 HCC515 24H-trametinib-0.37

Organism: Homo sapiens
Source: Enrichr library LINCS L1000 Chem Pert
Set type: genes differentially expressed after treatment with a drug or compound
Resource: https://clue.io/

Up-regulated or higher (117):
- ABAT (4-aminobutyrate aminotransferase)
- ACKR3 (atypical chemokine receptor 3)
- AKR1C1 (aldo-keto reductase family 1 member C1)
- AKR1C2 (aldo-keto reductase family 1 member C2)
- ALDH1A1 (aldehyde dehydrogenase 1 family member A1)
- ALDH2 (aldehyde dehydrogenase 2 family member)
- ANXA4 (annexin A4)
- AUH (AU RNA binding methylglutaconyl-CoA hydratase)
- BAMBI (BMP and activin membrane bound inhibitor)
- C14orf132 (chromosome 14 open reading frame 132)
- C1RL (complement C1r subcomponent like)
- C5 (complement C5)
- CAPN1 (calpain 1)
- CAT (catalase)
- CD14 (CD14 molecule)
- CDH1 (cadherin 1)
- CDH3 (cadherin 3)
- CEBPD (CCAAT enhancer binding protein delta)
- CFB (complement factor B)
- CRYAB (crystallin alpha B)
- CSTA (cystatin A)
- CTSA (cathepsin A)
- CYP4B1 (cytochrome P450 family 4 subfamily B member 1)
- DDX17 (DEAD-box helicase 17)
- DEFB1 (defensin beta 1)
- DHCR24 (24-dehydrocholesterol reductase)
- DSP (desmoplakin)
- EPHX1 (epoxide hydrolase 1)
- F13A1 (coagulation factor XIII A chain)
- FGA (fibrinogen alpha chain)
- FGB (fibrinogen beta chain)
- FGG (fibrinogen gamma chain)
- FN1 (fibronectin 1)
- FXYD3 (FXYD domain containing ion transport regulator 3)
- GABARAPL1 (GABA type A receptor associated protein like 1)
- GJA1 (gap junction protein alpha 1)
- GLUL (glutamate-ammonia ligase)
- GPX2 (glutathione peroxidase 2)
- GRN (granulin precursor)
- H2AC6 (H2A clustered histone 6)
- H2BC5 (H2B clustered histone 5)
- HBB (hemoglobin subunit beta)
- HMGCR (3-hydroxy-3-methylglutaryl-CoA reductase)
- HMGCS1 (3-hydroxy-3-methylglutaryl-CoA synthase 1)
- HMOX1 (heme oxygenase 1)
- HSPB1 (heat shock protein family B (small) member 1)
- IDH1 (isocitrate dehydrogenase (NADP(+)) 1)
- JUP (junction plakoglobin)
- KLHL24 (kelch like family member 24)
- KRT14 (keratin 14)
- KRT19 (keratin 19)
- KRT5 (keratin 5)
- KRT6A (keratin 6A)
- LAMP2 (lysosome associated membrane protein 2)
- LCN2 (lipocalin 2)
- LRRC8D (leucine rich repeat containing 8 VRAC subunit D)
- MAGED1 (MAGE family member D1)
- MAGED2 (MAGE family member D2)
- MAOA (monoamine oxidase A)
- MFAP5 (microfibril associated protein 5)
- MME (membrane metalloendopeptidase)
- MSMB (microseminoprotein beta)
- MSMO1 (methylsterol monooxygenase 1)
- MUC1 (mucin 1, cell surface associated)
- NCK1 (NCK adaptor protein 1)
- NEAT1 (nuclear paraspeckle assembly transcript 1)
- NEBL (nebulette)
- NFIL3 (nuclear factor, interleukin 3 regulated)
- NOTCH1 (notch receptor 1)
- NPIPB3 (nuclear pore complex interacting protein family member B3)
- NUPR1 (nuclear protein 1, transcriptional regulator)
- PBXIP1 (PBX homeobox interacting protein 1)
- PDZK1IP1 (PDZK1 interacting protein 1)
- PECAM1 (platelet and endothelial cell adhesion molecule 1)
- PENK (proenkephalin)
- PERP (p53 apoptosis effector related to PMP22)
- PI3 (peptidase inhibitor 3)
- PIK3R3 (phosphoinositide-3-kinase regulatory subunit 3)
- PPL (periplakin)
- PROM1 (prominin 1)
- PRSS23 (serine protease 23)
- PXDN (peroxidasin)
- QPCT (glutaminyl-peptide cyclotransferase)
- RETREG1 (reticulophagy regulator 1)
- RHOB (ras homolog family member B)
- S100A8 (S100 calcium binding protein A8)
- S100A9 (S100 calcium binding protein A9)
- S100P (S100 calcium binding protein P)
- SCARB1 (scavenger receptor class B member 1)
- SCNN1A (sodium channel epithelial 1 subunit alpha)
- SCPEP1 (serine carboxypeptidase 1)
- SELENBP1 (selenium binding protein 1)
- SELENOP (selenoprotein P)
- SERPINA3 (serpin family A member 3)
- SLPI (secretory leukocyte peptidase inhibitor)
- SPINT1 (serine peptidase inhibitor, Kunitz type 1)
- SPOCK1 (SPARC (osteonectin), cwcv and kazal like domains proteoglycan 1)
- SPON2 (spondin 2)
- SULT1A1 (sulfotransferase family 1A member 1)
- SYNE2 (spectrin repeat containing nuclear envelope protein 2)
- TACSTD2 (tumor associated calcium signal transducer 2)
- TCTA (T cell leukemia translocation altered)
- TM7SF2 (transmembrane 7 superfamily member 2)
- TNS1 (tensin 1)
- TPP1 (tripeptidyl peptidase 1)
- TRIM22 (tripartite motif containing 22)
- TRIM29 (tripartite motif containing 29)
- TSPAN1 (tetraspanin 1)
- UCP2 (uncoupling protein 2)
- UGDH (UDP-glucose 6-dehydrogenase)
- VAMP1 (vesicle associated membrane protein 1)
- VAT1 (vesicle amine transport 1)
- VTCN1 (V-set domain containing T cell activation inhibitor 1)
- XBP1 (X-box binding protein 1)
- YPEL5 (yippee like 5)
- ZNF91 (zinc finger protein 91)
- ZSCAN18 (zinc finger and SCAN domain containing 18)

Down-regulated or lower (113):
- APOBEC3B (apolipoprotein B mRNA editing enzyme catalytic subunit 3B)
- ASF1B (anti-silencing function 1B histone chaperone)
- ASPM (assembly factor for spindle microtubules)
- ATAD2 (ATPase family AAA domain containing 2)
- AURKA (aurora kinase A)
- AURKB (aurora kinase B)
- BIRC5 (baculoviral IAP repeat containing 5)
- BOP1 (BOP1 ribosomal biogenesis factor)
- BRCA1 (BRCA1 DNA repair associated)
- BUB1 (BUB1 mitotic checkpoint serine/threonine kinase)
- CCL2 (C-C motif chemokine ligand 2)
- CCNA2 (cyclin A2)
- CCND1 (cyclin D1)
- CDC20 (cell division cycle 20)
- CDC25A (cell division cycle 25A)
- CDC6 (cell division cycle 6)
- CDCA4 (cell division cycle associated 4)
- CDK1 (cyclin dependent kinase 1)
- CDT1 (chromatin licensing and DNA replication factor 1)
- CENPA (centromere protein A)
- CENPN (centromere protein N)
- CENPU (centromere protein U)
- CEP55 (centrosomal protein 55)
- CHEK1 (checkpoint kinase 1)
- CXCL14 (C-X-C motif chemokine ligand 14)
- DBF4 (DBF4-CDC7 kinase regulatory subunit)
- DLGAP5 (DLG associated protein 5)
- DNAJC9 (DnaJ heat shock protein family (Hsp40) member C9)
- DTL (denticleless E3 ubiquitin protein ligase adapter)
- DUSP4 (dual specificity phosphatase 4)
- DUSP6 (dual specificity phosphatase 6)
- EXO1 (exonuclease 1)
- EZH2 (enhancer of zeste 2 polycomb repressive complex 2 subunit)
- FANCI (FA complementation group I)
- FBL (fibrillarin rRNA 2'-O-methyltransferase)
- FEN1 (flap structure-specific endonuclease 1)
- FJX1 (four-jointed box kinase 1)
- FOSL1 (FOS like 1, AP-1 transcription factor subunit)
- GAL (galanin and GMAP prepropeptide)
- GINS1 (GINS complex subunit 1)
- GINS2 (GINS complex subunit 2)
- GTSE1 (G2 and S-phase expressed 1)
- H2AX (H2A.X variant histone)
- HELLS (helicase, lymphoid specific)
- HJURP (Holliday junction recognition protein)
- HMGB2 (high mobility group box 2)
- HMMR (hyaluronan mediated motility receptor)
- HNRNPAB (heterogeneous nuclear ribonucleoprotein A/B)
- IER3 (immediate early response 3)
- IMPDH2 (inosine monophosphate dehydrogenase 2)
- ITM2A (integral membrane protein 2A)
- KIF11 (kinesin family member 11)
- KIF14 (kinesin family member 14)
- KIF18B (kinesin family member 18B)
- KIF20A (kinesin family member 20A)
- KIF4A (kinesin family member 4A)
- LIG1 (DNA ligase 1)
- LRIG1 (leucine rich repeats and immunoglobulin like domains 1)
- MAD2L1 (mitotic arrest deficient 2 like 1)
- MCM10 (minichromosome maintenance 10 replication initiation factor)
- MCM2 (minichromosome maintenance complex component 2)
- MCM3 (minichromosome maintenance complex component 3)
- MCM4 (minichromosome maintenance complex component 4)
- MCM5 (minichromosome maintenance complex component 5)
- MCM6 (minichromosome maintenance complex component 6)
- MCM7 (minichromosome maintenance complex component 7)
- MKI67 (marker of proliferation Ki-67)
- MTHFD1 (methylenetetrahydrofolate dehydrogenase, cyclohydrolase and formyltetrahydrofolate synthetase 1)
- MTHFD2 (methylenetetrahydrofolate dehydrogenase (NADP+ dependent) 2, methenyltetrahydrofolate cyclohydrolase)
- MYBL1 (MYB proto-oncogene like 1)
- MYC (MYC proto-oncogene, bHLH transcription factor)
- NCAPG (non-SMC condensin I complex subunit G)
- NCAPG2 (non-SMC condensin II complex subunit G2)
- NFIB (nuclear factor I B)
- NOLC1 (nucleolar and coiled-body phosphoprotein 1)
- NOP56 (NOP56 ribonucleoprotein)
- PBK (PDZ binding kinase)
- PCLAF (PCNA clamp associated factor)
- PCNA (proliferating cell nuclear antigen)
- PDSS1 (decaprenyl diphosphate synthase subunit 1)
- PHLDA1 (pleckstrin homology like domain family A member 1)
- POLE2 (DNA polymerase epsilon 2, accessory subunit)
- PRC1 (protein regulator of cytokinesis 1)
- PRIM1 (DNA primase subunit 1)
- RANBP1 (RAN binding protein 1)
- RFC2 (replication factor C subunit 2)
- RFC3 (replication factor C subunit 3)
- RFC4 (replication factor C subunit 4)
- RFC5 (replication factor C subunit 5)
- RNASEH2A (ribonuclease H2 subunit A)
- RRM2 (ribonucleotide reductase regulatory subunit M2)
- SLC39A8 (solute carrier family 39 member 8)
- SLCO4A1 (solute carrier organic anion transporter family member 4A1)
- SPRY1 (sprouty RTK signaling antagonist 1)
- SPRY2 (sprouty RTK signaling antagonist 2)
- SRM (spermidine synthase)
- SUV39H1 (SUV39H1 histone lysine methyltransferase)
- TACC3 (transforming acidic coiled-coil containing protein 3)
- TDP1 (tyrosyl-DNA phosphodiesterase 1)
- TIMELESS (timeless circadian regulator)
- TIPIN (TIMELESS interacting protein)
- TK1 (thymidine kinase 1)
- TMPO (thymopoietin)
- TOP2A (DNA topoisomerase II alpha)
- TPX2 (TPX2 microtubule nucleation factor)
- TRIP13 (thyroid hormone receptor interactor 13)
- TTK (TTK protein kinase)
- TYMS (thymidylate synthetase)
- UBR7 (ubiquitin protein ligase E3 component n-recognin 7)
- USP1 (ubiquitin specific peptidase 1)
- VRK1 (VRK serine/threonine kinase 1)
- YKT6 (YKT6 vesicular SNARE protein)
- ZWINT (ZW10 interacting kinetochore protein)
